Experiment: KLF5 KO MOUSE GSE9244 CREEDSID GENE 580 DOWN
Species: Mus musculus (genes given as human orthologs)
Database: ChEA3 benchmark signatures
Content: genes that go down after a single transcription factor is knocked out, knocked down or overexpressed (GEO study)

Genes (315):
HIRIP3, POU5F1, LAP3, TCL1A, ANP32B, RUVBL1, INCENP, EIF4A3, MEST, TOMM6, MRPS18B, RPS29, LDHA, PPA1, ESF1, TEX10, AMD1, PRPF8, CAPRIN1, LTV1, AJUBA, PTMA, DHX9, U2AF1, NUP93,
VDAC2, SNX3, SOX2, SNRPG, SRSF5, SNRPA, MCM3, GTPBP4, WDR43, WDR3, MKI67, NEDD8, CDC20, PPA2, HAT1, EIF3C, DNMT3L, CWC22, USP39, PRMT5, POLR2F, RNPS1, BMS1, DNAJC8, CTNNBL1,
SUB1, NOCT, UTP3, SNRPN, IVNS1ABP, UBXN2A, PHF5A, DCP2, HNRNPA0, RRS1, RUVBL2, PCNA, PSMA2, FAM169A, AK2, IMP3, PARP1, PLRG1, TUBA4A, ATP5PF, IFITM2, UTP20, KLF5, MCM3AP, CSTF2T,
ACTN4, GSTA4, TCERG1, POLR2L, NDUFS1, MRPL42, FARSB, VCP, TIPIN, SP1, SNX17, MAGOH, TRIM28, HNRNPD, DDX17, CFDP1, IARS1, NUP107, BMP4, NUCLEOLIN, PNP, ZC3H15, MANBA, SRM, KIF20A,
IFITM1, HSPB1, APOE, EEF1G, CHCHD2, FUS, MSH2, XPNPEP1, XRCC5, RABGGTB, MRFAP1, CFL1, MSH6, TARS1, DDX3X, CCT7, LTBP4, DDX39B, EIF3K, KRT18, STIP1, MCM6, PSAT1, L1TD1, ERAS,
SOD2, CTNNA1, EIF3D, EIF3A, FBL, RCC2, PLK1, INTS5, PFKL, SGK1, ATP5F1A, RPA2, SSRP1, HMCES, KIF22, MORC1, CDC5L, MT1A, TKT, TRMT112, TMEM230, COX8A, SMARCA5, ARHGAP11A, NARS1,
SLC2A3, NASP, TDH, KRT8, RPLP1, AKAP12, TPI1, AKIRIN2, HNRNPAB, MCM4, HK2, EIF3B, SWI5, SF3A3, HSPD1, THUMPD1, FBXO15, FTSJ3, TJP2, FBXO5, LMNB1, PUM1, RPA1, DHX16, MDH2,
KDM1A, TSC22D1, MTF2, WDR82, TMEM131, PPM1G, FIZ1, PGAM1, AAMP, MRPL18, DEK, ADPRH, CDH1, ADSS2, ANP32E, PARK7, GARS1, PPP2R1A, PPDPF, AGGF1, BCCIP, PHAX, NELFA, MYL12B, LIG1,
GLO1, SLC29A1, UQCRB, IMPDH2, NOLC1, FEM1B, UCHL3, HNRNPF, IFITM3, RPL36A, USP1, CCT2, MCM2, MYL11, PCBP1, NUP62, CDC34, HSPA9, PRPF19, CSE1L, NDUFA6, CCZ1, PIM3, KLF2, TGIF1,
CDK11B, EED, USP7, SERF2, MT2A, LIN28A, STMN2, APRT, ATIC, SNHG8, SERBP1, PSRC1, POLR2B, PDHA1, CHCHD10, NR0B1, GOT1, PABPC1, HNRNPM, POLR1C, APEX1, PARL, RBBP7, GLUL, MKRN1,
RRM2, ASNS, LEO1, SF3B1, NME1, RANBP1, HNRNPU, METTL5, CDT1, SLC3A2, SNRPA1, SAMM50, RRM1, BUB1B, JARID2, EIF4B, NEDD4, EXOSC7, CTNNB1, GART, MCM7, OOEP, MTHFD1, LARS1, NANOG,
PPID, MTX1, UBE2C, ANAPC13, CDC123, SLC7A3, PDAP1, CPSF1, NOP58, SLC2A1, PKM, PFDN6, LYAR, ZFP42, RARS1, SMC4, PBDC1, TFDP1, STMN1, SF3B5, SSR2, PHC1, EZH2, SARS1, SFR1,
NSUN2, MCM5, PARP2, UBR5, RSL1D1, PSMB7, MRPL39, GTF2E2, CDCA8, RYBP, IK, SAP30, CCNA2, COX6B1, GAB1
